Gene list: MGS25 Murine hindlimb age28d mdx v ctl PMID 12874102
Species: Mus musculus
Database: Enrichr library SysMyo Muscle Gene Sets
Study: PMID:12874102
Set type: genes differentially expressed in disease samples or models against controls
Resource: http://sys-myo.rhcloud.com/

Down-regulated or lower (21):
Tle5 Dbp Ptp4a3 Oxct1 Ckmt2 Cib2 Mat2a Slc37a4 Abcb4 Tiam1 Amd1 DYNLT1 Rps6ka2 Ccdc6 Aimp2 Egln1 Cmbl Me1 Aqp4 Ank Ube2b
